# FGFR1 knockdown 96h HT29

Organism: Homo sapiens
Source: Enrichr library L1000 Kinase and GPCR Perturbations
Set type: genes differentially expressed after knockdown, knockout, mutation or overexpression of the named gene
Resource: https://clue.io/

Up-regulated or higher (300):
MYEF2, SART3, NPDC1, WDR83OS, IDUA, PSORS1C1, LOC100505960, ADRA1A, KCND3, KCNA4, TBX1, TAS2R9, ARNT, SH2B1, ADCY10, OLFM1, PDC, ZKSCAN1, CNTN6, MUL1, NR2E3, DCAF13, H4C8, H2AC15, ZBTB6,
NOX3, SHANK2, ZNF668, OPA3, WWP2, CYP2R1, DDIT4, ZBTB33, CASP3, RAD54L2, PRKRIP1, RARS2, SYCP1, F2RL3, CABP5, VHL, PLD2, TMEM209, MYO7A, TAS2R7, FRMD4B, SLC68A1, PRKAB2, ANKLE2, LOC1720,
GRIK1, SMIM14, LOC202181, TCP10L3, SLC24A1, HERC2P3, CCT8, H2BC14, ELOA, MADCAM1, LOC100294145, INVS, ZFY, EDRF1, PPP4R4, GCNT4, IL17A, H2BC11, ZNF3, ATP6V0A2, SLC2A11, WDFY3, FAF2, ALDOAP2, ERC2-IT1,
DRD1, SLC25A30, RPL3, ZNF197, REPS1, POLR1F, DBP, DCLK2, ARL4D, USP49, LOC57399, RASAL2, HTR5A, KDM5B, LOC100130741, CHTOP, TRPV4, BPESC1, NEUROD6, C8orf44, HS3ST3B1, RAB11FIP2, SPATA31F2P, LCMT2, PRKAA2,
KIAA1661, ZKSCAN8, PBOV1, DMD, GRM8, MBL1P, AVIL, NGFR, RPL28, KIAA0753, SERPINA3, PART1, HEMK1, SYCE1L, MBTPS1, URB1, TMUB2, SMIM2, PRMT8, OR52A1, KLHL25, HIF3A, PCDHA9, AKAP9, RRN3P1,
VENTXP1, HPS6, SCN2B, GLRA3, PEF1, PTPRS, CTAGE1, RNLS, ZKSCAN5, KIAA0408, HUNK, GDAP1L1, ZNF355P, ZNF362, OR1A1, MINDY3, IQCK, LOC157627, VN1R1, NEUROG1, CEP162, CFAP68, ATP6V1C1, EPHA7, ASMT,
RFX3, ABCC9, NOS3, EIF4EBP1, ZNF696, RPL7, TP53BP2, COLQ, PPP2R5B, RGS7, LOC145678, SP4, OR3A2, DNAJC16, MROH9, USP53, SQSTM1, KCNAB2, DCAKD, HTR7P1, USH2A, GLP2R, GABARAPL3, MDM2, MON2,
CHRNA10, ZNF135, SYF2, STAMBPL1, SETD2, PRKN, IQSEC3, OR12D2, DDX49, LONRF3, CYTH1, AGFG2, ZXDB, CPLX2, RUSF1, ZNF493, PI4KB, CPLANE1, TRMO, AKIRIN2-AS1, NPHP1, RAB11FIP3, NIN, SCN11A, PURG,
MEF2D, MTCL2, SIRT4, DOCK9, TTTY2, GNAT1, NET1, CT62, MYT1L, PDE6H, ZFPL1, SNAP25, PCDH11X, GFM1, SERGEF, NAG18, IL10, BTN2A3P, CYTH3, HRH4, RAP1GAP, ADRA2C, RPS3, MED12, GPR85,
WRNIP1, THPO, THAP9, TEX41, LGALS4, WASL, IFT38, CDKL3, RBM26, ESRRG, ATP1B4, TBR1, GCM1, GRM5, PPBPP2, BICDL1, PHGDH, AFAP1, AIPL1, H4C6, LARGE1, VPS13B, LRP2BP, CAMKK2, KCNJ4,
NEUROG3, FBXO42, NEURL1, ELAC1, ZNF343, APOE, OR2H2, TNNT2, HMGCR, SLITRK2, TECTA, EWSR1, ZNF337, MYOD1, PSD, PKIG, LRRN2, GPR45, DENND5B, TBC1D22B, MMP20, FCN2, DKFZP434C153, RXRG, SPACA1,
PRKAG2, ZCCHC14, RNF8, GABRG3, DMP1, DELEC1, FKRP, MAGIX, ACKR5, ATF7, RAVER2, ONECUT2, RPN1, PUM1, KALRN, MAGI1, SPATA6L, ZNF286A, CACNG5, RHO, ZNF235, QSER1, GPN2, COPB2, HEXA-AS1

Down-regulated or lower (300):
HIGD1B, TIMELESS, MGAT5, TNKS, PRPS1L1, MYH15, IL5RA, OR1F2P, H3-4, RREB1, LYZL6, ASIP, NKX2-5, USP2, PMFBP1, GRIA4, FAM186A, NECAB2, KCNC1, GJC2, DMC1, IARS2, PKDREJ, TOE1, MYO7B,
PROZ, NOC4L, GPR25, ITPK1, RMI1, LIMK1, GPX5, TRPC2, XPNPEP2, LOC100131510, FGF3, SNTB2, MPIG6B, HECW1, GPR50, GJA8, KLHL28, TOP3A, ARR3, RFX1, S100A5, ZBTB7C, DNMT3L, TFDP3, CT55,
RARA, SSX5, ADAM22, CDK2, SUZ12, WDR55, PDS5A, CDC14A, H2AX, MLL4, OPRL1, ARMC7, POMC, ADRB1, AGRP, PARD6B, KMT2D, CLDN9, DEFB126, TNR, ERBB3, HERC3, DSCC1, LILRA5, BUB1,
CFAP46, SLC12A3, HARS1, CCKAR, GJA9, LOC100131825, PTRH2, CLN6, RPS4X, ADGRE3, PRLH, EZH2, SSX3, NTN1, LOC100505870, FAM90A1, TTC21B, ZNF35, POLR2I, GNRH2, PAX7, PRAMEF11, BRF1, CZIB, ADM2,
KCNA10, FBXL5, SAP30BP, VDAC1, TACO1, VWA7, PCIF1, TMEM109, INO80D, CRYBA4, LPAL2, CDC6, RPS18, PDE6A, ATXN8OS, CXCR1, RPL9, KHK, FNDC8, BIRC5, CIITA, PAX1, CHRM5, LOC730227, NCAPH2,
CDC5L, DKFZP434A062, DCHS2, NPY2R, MRPL19, CRHR1, TAF1, WDR4, MCM10, NUP85, DNMT1, MAP2K5, RBMXL2, DRD4, SSX7, RPL13P5, RRP8, TLL2, RPL10, ADPRH, STUB1, NPAS3, CCR6, ZNF335, CPN1,
HTR1D, KRT84, NME8, CDC25A, LRRC23, CAT, ANKRD34C, FGF6, SHH, UNC93A, MBOAT7, LUZP4, PLA2G6, CCDC87, CDADC1, SCAND2P, RUNX2, NCAPH, CDK1, PCDHB1, TSSK1B, MTNR1A, GPR39, DTL, NENF,
RPS3A, CD320, CST8, CHRNB3, FAM163A, CEACAM3, PITX3, KLRD1, MDC1, HJURP, KRT35, TSSK2, POLG, E2F1, FOXE3, DHRS12, SMIM8, TOP2A, MC3R, SHPK, ATP11A, ZNF384, GTF2A2, NTN3, ETV3,
CFAP74, SEC14L3, PYGO1, MED14, IPPK, HOXD9, HGH1, HLA-DOA, PSMC5, PPP2R1B, RPL3L, FANCA, GBX1, EEF1A1, GPATCH4, PPY2P, CDH7, DIAPH2-AS1, SLC35A1, PPP1R2C, ANGPT4, FGF16, FSHR, CACNA1I, VPS33A,
FRG1, LOC100287483, NDUFA2, DNAH17, CEACAM4, MTNR1B, PREB, ABL2, RPS14, PHF2, ACTL7A, P2RY4, MOS, EIF2B3, KCNH4, CDX4, CPLANE2, MLN, GUCA1B, ZFR2, E2F4, PIWIL2, RXFP3, CAPN10, UTF1,
DUS2, DLGAP2, SLC5A2, FARS2, SIGLEC7, AVP, CATSPERG, CHAF1B, TRAPPC3, PCDHGA9, CHRNA6, POLD3, AURKA, GATA2, PVT1, RLBP1, ASMTL-AS1, MIP, CDKN2A-AS1, KCNQ4, P2RY6, SCLY, LIPA, FAM234B, PAX9,
CDH20, BTG4, RPL7A, CCDC70, CYLC2, KPLCE, OR7E156P, MED25, AVPR1B, GNG13, CEBPB, TRIM66, GET1, MED31, TTC22, RPL41, GPR31, SLC6A11, GDF11, RPL27, RDH8, HLA-DRB6, RAD51, HNF1A, RSPH6A
